Organism: Homo sapiens
Source: Enrichr library L1000 Kinase and GPCR Perturbations
Set type: genes differentially expressed after knockdown, knockout, mutation or overexpression of the named gene
Resource: https://clue.io/

Up-regulated or higher (300):
ABCC6, ACAD10, ACOXL, ACSM5, ACTB, ADCY2, ADRA1A, ADRB1, ALDH3B1, ALPL, AMZ2, ANGEL1, ANKRD34C, AP3B1, AP3S2, APIP, APOE, ARHGAP26, ARHGAP4, ARHGEF15, ASH1L, ATG14, ATG7, ATP5F1A, ATP6V0A2,
AVPR1A, B9D1, B9D2, BAIAP3, BAZ1B, BCL2, BICRA, BNIP1, BRD1, BTG2, BTK, C11orf71, C1orf105, CACNA1S, CACNG5, CAPZB, CASP2, CAV3, CBLB, CBX4, CCDC7, CCHCR1, CCT6B, CCT8, CD1D,
CD226, CDC37, CDK16, CELF1, CENPI, CEP43, CFAP46, CFP, CHMP7, CLCA3P, CLEC4E, CNGA1, CNR2, CNTN5, CNTNAP3B, COL4A4, COQ7, CORO7, CPLANE2, CPNE1, CPSF4, CR1, CRELD1, CSPP1, CXCR2,
CYP19A1, DBH, DCAKD, DHRS12, DHX58, DLAT, DLGAP1, DLGAP2, DMAC2, DNAI1, DNAI4, DOC2B, DRG1, DVL2, EDEM2, EEF1A1, ENPP1, ENTR1, EPX, ERCC1, F2RL2, FAM153A, FAM186A, FAM224A, FAM76A,
FBXO38, FGD1, FLT1, FSTL4, G3BP1, GADD45A, GATA4, GATB, GLP1R, GNG13, GOT1, GRIN2D, GRM2, GUF1, GVINP1, H2AZ2, H3-4, HARS1, HCK, HCRTR1, HDAC4, HERC4, HES1, HIF1AN, HNRNPF,
HOXA3, HOXB1, HPS1, HRH2, HSPBP1, HTR7, HTR7P1, IFNA5, IFT27, IL12RB1, IL27RA, IL5RA, IMPDH2, ISOC2, ITSN1, KCNE2, KCNJ5, KCNJ8, KCNMA1, KERA, KIZ, KLHDC10, KPNB1, LIPA, LMAN1L,
LMBR1L, LOC100131298, LOC100131510, LOC100287590, LOC441601, LOC57399, LRTM1, LYRM1, MACROH2A1, MAGEA8, MAGEC3, MAP2K7, MAPK4, MAPK8IP1, MBOAT7, MCM3AP, MCM3AP-AS1, MED16, MED25, MGAT1, MICOS10P1, MRPS15, MRPS22, MRTFB, MTTP,
MYH8, NAALAD2, NAB2, NAT9, NCBP1, NCF1C, NCK1, NCOR2, NDOR1, NEU1, NFKB2, NOSIP, NRIP2, NSA2, NUCLEOLIN, OCRL, OLFM1, ONECUT1, OR7C1, OR7E14P, ORC4, OSBPL9, PAAF1, PAX1, PAX3,
PCDHGA11, PDC, PDE5A, PELO, PHF14, PIGO, PIK3C2A, PJA2, PKNOX2, PLSCR1, POLA1, POLG, POLR2A, POM121L2, POT1, POU3F1, PPP2CA, PPP4C, PPP5C, PRKAR1A, PRL, PRORP, PRPF40A, PRY, PYCR3,
R3HDM4, RAB3A, RAPSN, RARA, RBM10, RECQL5, REEP2, REN, RFX1, RPL23A, RPL24, RPL27, RPL35A, RPL41, RPL6, RPS18, RPS27A, RPS4X, RTEL1, SALL1, SCML1, SCN3A, SCNN1A, SEPTIN2, SIGLEC8,
SIRT5, SLC25A13, SLC25A44, SLC6A15, SNAPC3, SNHG20, SP2, SPAG11A, SPATA6, SRP19, SRSF1, ST7, ST8SIA1, STXBP1, STXBP5L, SUPT16H, SZRD1, TAF1, TBC1D22B, TECTA, TEX12, TEX41, TGIF1, THOC2, TIAM2,
TIMM10B, TMEM94, TOP3B, TPK1, TRAPPC11, TRGV5, TRIM66, TRMT9B, TSEN34, UBA6, ULBP1, UNC5C, USP32, USP53, VNN3P, VPS33A, WARS2, WDR25, YTHDF2, ZMYM3, ZNF197, ZNF446, ZNF613, ZNF771, ZNF79

Down-regulated or lower (300):
ACO2, ACP1, ADAM20, ADAMTS13, ADARB1, ADARB2, ADPRM, AP2A2, AP5Z1, APPL2, ARPP19, ARR3, ASIC1, ASIC4, ATAD5, ATMIN, ATXN1, B3GNT3, BCORL1, BFAR, BICD1, BID, BLM, BMP8A, BORA,
BRF1, BTNL3, CABP2, CACNA1H, CASKIN2, CAT, CATSPERG, CBLC, CC2D2B, CCDC134, CCDC25, CCNE1, CD47, CDR2L, CEBPZ, CETN1, CHRD, CHRNG, CILK1, CLASP2, CLCC1, CLDN9, COIL, COX7A2, CPA2,
CPLX2, CRYBB2, CTDSPL, CTSK, CUL4A, DCHS2, DDOST, DDR1, DENND4A, DICER1, DNAJA4, DNM2, DNTTIP2, DOCK6, DOP1B, DPY19L1P1, DR1, DST, DTNB, DYNC1LI1, EDEM1, EFR3B, EIF3J, EIF4H, ELOA,
EMC3, EMX1, EN2, ENTPD6, EPB41L2, ERCC2, ERG, FAAP100, FAM168A, FAT1, FBXW11, FKBP6, FLJ13224, FN3K, FOXE1, FRMD4B, FYN, GABRB2, GDF5, GJD2, GLRA1, GNRH2, GP6, GPD1L, GPR32,
GRIK4, GRIP2, GSR, GTF2B, GUK1, H4C2, HAND2, HIRA, HMX1, HRH3, HS3ST1, HSD17B11, HYMAI, IGF2BP3, IGLV6-57, IL12RB2, IL1RAPL2, INS, IRF8, ITPKA, ITPKB, JMJD7, JPH2, KCNA4, KCNA5,
KCNH1, KCNK10, KIF15, KLF15, KLHL3, KRABD4, KRT19P2, KRT23, KRT38, LCAT, LCMT2, LGALS1, LIM2, LIMK1, LINC01711, LOC145678, LOC399491, LRIT1, LRRC1, LRRC14, LRRC3, LRRFIP2, LSM3, LTK, MAGEA11,
MAP3K13, MAP4K5, MAP6D1, MBD4, MBNL1, MC1R, MEF2A, MEGF6, MGAT3, MGST3, MINPP1, MLEC, MMP15, MON2, MTA1, MTMR8, MTMR9, MYL10, NAA80, NBR2, NDUFB4, NECTIN1, NEDD4, NENF, NEURL1,
NHERF4, NPAS1, NRIP1, NRL, NRP1, NRP2, NTN3, NUP205, NUP210, NXPH3, NYX, OPRD1, OPRPN, OR1F2P, OSBPL10, OTOF, P2RX6, PACC1, PAK2, PARD3, PAX5, PDPK1, PEX1, PHF2, PIK3R1,
PIP4K2A, PIWIL2, PKMYT1, PKP1, PLCXD1, PLIN2, PLOD1, PLXNA2, PMS1, POLE, PPIE, PPIP5K1, PTPN9, PUM3, QPRT, RAB3IL1, RAD54L2, RASA3, RASSF8, RELN, RHBDF1, RND3, RNH1, RPL39, RTCA,
SARAF, SBSPON, SCARB2, SDC1, SDHB, SEL1L, SEMA3B, SEMA4G, SERPINB6, SGK2, SGMS1, SH3TC2, SHBG, SLC14A2, SLC35E1, SLC44A1, SLC49A3, SLC66A1, SLC66A3, SMPDL3B, SNTB2, SNX1, SPART, SPEG, SPG21,
SPHK1, SQSTM1, ST7L, STAG1, STEAP1B, STMN1, SYNGR4, TAF2, TCP10L3, TEX261, TFR2, THUMPD2, TINF2, TJP2, TLX3, TMED5, TMEM109, TMEM238L, TMPRSS5, TNK1, TPRKB, TREH, TRIB1, TRIM9, TSR2,
TUBA1B, TUBA3D, TUBGCP4, TXNDC9, TYRO3, USP19, USP34, VDAC2, VPS53, VSIG4, WASHC3, WDR59, WEE1, ZBP1, ZEB2, ZMYND11, ZNF266, ZNF282, ZNF3, ZNF335, ZNF33B, ZNF358, ZNF550, ZNF783, ZZEF1

Gene set: LPHN2 knockdown 96h HEPG2
